Organism: Homo sapiens
Source: Enrichr library LINCS L1000 CRISPR KO Consensus Sigs
Set type: genes differentially expressed after knockdown, knockout, mutation or overexpression of the named gene
Resource: https://maayanlab.cloud/sigcom-lincs/#/Download

Up-regulated or higher (245):
SIRT3, PPA2, LRBA, LRP5, EI24, TSPAN13, TBC1D16, DHRS2, UGT2B17, ALB, HNRNPA2B1, CTSC, SIX1, HMGB2, PRR11, MYO5C, NR2F2, LAMA4, CCL19, PCM1, ARMCX2, SLIT2, HNRNPR, CCL21, KMT5B,
AOPEP, MAGEA1, CREG1, ITIH2, PSD3, TUBB4B, BMP6, LEF1, TNS3, TOB1, DCX, PTPRN2, NMU, CCL2, GSTT1, MT1E, SFPQ, IGHMBP2, HAUS2, TMSB15A, AGR2, SPRY1, LCMT2, INSIG1, DLK1,
SRSF1, EFEMP2, FUT1, CRLF1, SPN, LAMB1, C7, MATN2, MPPED2, NR2F1, TCF4, MAGEA12, MSANTD2, SFRP1, ADGRE5, PLPP2, CPS1, CLU, TNC, UBE2S, DHX15, AASDHPPT, HMGB3, TCEAL9, HMG20B,
ZNF91, EPHB2, FBXW12, PRDX2, KANK1, TMEM259, FHL1, TFF3, OPHN1, SNRNP200, FANCL, LGR4, CD40, ENPP1, ZNF160, SNRPG, COL2A1, HNRNPH1, FST, WFDC2, PEG10, TOP2B, PFKM, RCN2, ABAT,
SCD5, APOH, SLC16A6, AKR1C2, LAMP5, LITAF, HYOU1, ATP5MG, EIF1AX, ADGRG6, HNRNPD, FSTL1, KLHL23, DUSP4, CHMP6, CRK, TXNIP, GNAS, NID2, ASPM, ID3, TNFRSF11B, RELN, COLEC12, PCLAF,
UBQLN4, ZBED5, NTS, MXD4, LRP8, MRPL20, COL9A3, EFNB2, APOB, ACSL3, CMTM6, POLR2L, ATP5ME, LBR, MSL1, KIF20A, DENND2D, USP7, SGK1, VEZF1, THBS4, SLC39A6, FOXF1, ZNF611, DIP2A,
HIGD1A, CYTL1, ATP13A3, TIMP3, SLC12A2, TYMS, ESR1, SPP1, COL3A1, RPS25, ID4, PDGFRA, TNS2, JAM3, PBK, SLCO4A1, GAPDH, ID1, PPP2R1B, SLC39A8, SMC1A, HEY1, RTN2, ITGA2B, TFF1,
GTSE1, TBL1X, PIK3C2B, LDOC1, TGFBI, AK1, CGA, CTR9, SCG5, PLEC, TBC1D4, PXDN, PF4, HNRNPA0, FRZB, TGFBR2, DUT, SELENOP, ARL6IP1, TM9SF3, TMEM123, USP13, ERBB2, CXCL12, MAD2L1,
CKS2, FGFR1, CYBA, ADGRA3, PPBP, NAT1, PXMP2, PERP, MAMLD1, ATP8B1, ZNF721, NOTCH2NLA, DSE, SERPINA1, DEGS1, CCNB1, HP, CENPF, HELLS, GOLGA8A, DEFA6, SNTB2, FKBP10, USP47, ASPH,
SDC2, UCP2, CENPE, IL1R1, TAOK1, ALPK1, IL7R, AKR1C1, WSB1, RBP4, PNN, SLC17A9, ADIRF, IGFBP1, SON, AMBP, RDX, APOA2, MUC2, SRSF3

Down-regulated or lower (235):
LBH, GABARAPL1, IFNGR1, TIMM22, VSNL1, HSPA4, S100A8, MX2, DDX60, CEACAM6, SCPEP1, HSPH1, IFI27, IFIT2, RSAD2, IRS2, SP110, ACTA2, ITGAM, PFKP, TMEM268, KLK2, IFI35, TNFSF10, SP100,
FEZ1, DNAJB1, PCTP, RNASE6, SERPINB2, RFTN1, RCAN1, MSRA, SERPINH1, TP63, IFIT3, THOC5, ZYX, RELB, GSDMB, LMO4, EAF2, INAVA, IFIT1, TUFT1, MICAL2, DNMT3A, UPP1, RRAGD, HSPA2,
NUDT4, CNTNAP2, WBP2, ETHE1, CXCL13, OAS2, PSMB9, KRT16, FLT3, NR3C1, CLCA2, CCN3, EIF1AY, NPTXR, HOXB7, SLC15A2, GEM, S100A7, RPS4Y1, HDAC9, USP18, BIK, SPINK2, CXCL10, AK4,
BBOX1, LTF, NEFM, KIFAP3, PARD3, VGLL4, TDRD7, CEBPG, DEPP1, GALC, TMPRSS2, KLF11, CSTA, CASP10, CDH3, IRF1, IFIH1, IFI16, DRG1, GALNT12, STAR, OPTN, CHEK2, SLC39A14, SLC5A6,
NRN1, ALOX5AP, S100A9, IFIT5, P4HA2, NXT2, LGALS9, PEA15, ABLIM1, NUPR1, IFI6, STAT1, MICB, AHNAK2, MX1, NT5E, IFI44, IRF7, ATP6V1D, GGT1, JAK2, MGST3, HERC6, IRF6, PLBD1,
TRIM22, CXCL11, XAF1, PTHLH, IFI44L, GPI, CX3CL1, PLAC8, SAT1, ATP6V1E1, DIO1, DAXX, SELL, ATF4, LYST, KLF4, LCP1, RIMS3, PSMF1, PSAP, FXYD3, DDIT3, SPINT2, SNX11, STK38L,
ZNF165, TFEC, ZNF395, FDXR, C1S, RGS4, FOSL2, HERC5, GPR18, KRT5, SYNGR3, KDM5D, MSMB, EFHD1, KRT6A, S100A10, TRIB2, S100A12, PNMA2, PPP1R15A, NMI, GNAQ, ANXA1, JARID2, CAMK2N1,
CITED2, DNAJB6, PARP12, TRIM38, TPST2, GRB7, AQP3, DNAJB2, SPARCL1, OAS3, HSPB1, PROM1, YWHAH, GAP43, TFDP2, RAP1GAP2, OAS1, ZNF32, SAMHD1, TDO2, CCNB1IP1, RALB, VAT1, ESRP1, SKAP2,
SLC6A8, TNFRSF21, ATF3, ZFP36L2, RBMS1, DIPK1A, FOXN3, AQP1, ISG15, ADAT1, ISG20, NLRP2, FOS, CALCOCO2, PARP8, EDEM2, SLC2A1, MXI1, DUSP5, IL1RN, HILPDA, CD83, DNAJA3, RNF125, GPRC5A,
PRAME, RAB29, FAR2, HOPX, BAMBI, NEFH, ADM, TDRD12, LAMP3, HSPA6

Set: TXNL4B
